# Ropivacaine (hydrochloride monohydrate)_NCI-H2347

Organism: Homo sapiens
Source: Harmonizome dataset Tahoe Therapeutics Tahoe 100M Perturbation Atlas
Set type: drug perturbation
Association: gene-drug perturbation associations by differential expression of gene following drug perturbation
Measurement: gene expression by RNA-seq

Ropivacaine (hydrochloride monohydrate) perturbation in NCI-H2347 cell line (Tahoe Therapeutics)

Increased expression (100):
UBC SAMD4A HSP90AB1 AHNAK ABL2 ZSWIM6 LAMB3 ENO1 HSP90B1 CTNNB1 FLNB JUN MCL1 HNRNPH1 LAMC2 WSB1 ABTB2 RPS27A SPSB1 EXT1 GRB10 VGLL3 SFPQ INTS6 HSP90AA1
DYNC1H1 ELL2 FNIP1 PTK2 DUSP10 SPTAN1 AKAP13 DDX3X NPM1 HNRNPC SDC4 SMAD3 ENO2 HDAC9 PPP1R15A PLEC EZR ADM FHIP1A KDM3A HSPA8 TIMP2 DTNA ZFC3H1 NABP1
EEF2 HIVEP2 RABGEF1 GBE1 FAM107B MACF1 IFRD1 EIF4A2 BLZF1 BAZ1A ARL6IP1 TUFT1 CALU C3orf52 CEMIP2 FLNA KDM5C USP9X POLR2A MYO6 RNF213 PGBD5 ANKRD17 LHFPL2 CD44
SGMS2 NEDD4L PRAG1 TJP1 ARIH1 SEPTIN11 ANKHD1 SEC31A DNAJC5 RNF10 SAFB2 CTNND1 MYH9 VMP1 MED13 PPP6R3 SRSF5 IFI16 UBR5 NAV2 ANO6 EFNA5 RAB7A PTPRF APLP2

Decreased expression (100):
FN1, S100A6, GAPDH, RPL35A, PTMA, RPS6, HSPA5, RPLP1, ERO1A, TMSB4X, YWHAZ, IGFBP3, FTH1, S100A10, RPS19, SLC38A1, GOLGA4, RPL34, RPS23, RPS8, LPP, POTEF, RPL8, RPL19, ACTG1,
HMGA1, NAMPT, RPS27, KPNB1, HIF1A, NDRG1, RPL11, PPDPF, RNF145, RPS14, RPLP0, FAM3C, RPL32, ERRFI1, GPRC5A, RPLP2, BHLHE40, DSTN, FTL, GNAS, IFI27, ALCAM, RPL12, FAM162A, TXNRD1,
IFITM3, LMAN1, TPM4, TKT, LY6E, RPS21, IFITM1, ANXA2, NUCKS1, CCND1, RPL28, RPS13, PTPN12, ISG15, F3, MAP4, ADAR, RICTOR, HSPB1, RPS29, PABPC1, YBX1, PDIA3, EIF1, ELF3,
MDK, KRT19, EPCAM, SCD, NPEPPS, UBE2H, MATR3, SLMAP, CD47, AREG, TMEM123, CTSD, RPS25, CBX3, YBX3, SOX4, RPS5, SERPINB1, S100A11, TRAM1, RPL27A, RIOK3, KRT18, TOP1, RPL36A
